Perturbed factor: ZHX2 (DataSet_03_287)
Species: Homo sapiens
Database: KnockTF
Method: differential expression after knockdown or knockout of a transcription factor or cofactor; direction is not given

Most changed genes, in the source's order (498):
MMP13, PLXDC2, TMEM158, ENPP3, IFI44L, CXCL10, PDZK1, CFI, CCL2, MIR3167, KIF12, FLG, C3, KMO, ANKRD1, STC2, CFH, VCAM1, JAG1, DHRS3, CA2, TINAG, LRCH2, BIRC3, DPP4,
IMPA2, LRRK2, MIR21, ACMSD, CDKL5, MIRLET7A2, ZHX2, ZNF175, GPRIN3, LYAR, KLHL24, VAV3, EFNB2, CP, TP53INP1, YPEL2, HNF1B, SPP1, MAP7D2, IQUB, MFSD2A, RARRES2, SERTAD4, GABARAPL1, MIR3122,
SGPP2, MAPK10, SLN, HBEGF, PLEK, BCRP3, MAP3K8, PDCD1LG2, FOLR1, CSF2, PTGES, CTSO, EVI2A, SORBS1, WDR3, ANGPTL4, PMAIP1, NCKAP5, QPRT, TIMD4, TRANK1, DPH2, SAMD9L, FOSL1, DAPK1,
FRK, MPZL3, THBS3, URB2, NOP16, MT1L, ENC1, SIPA1L2, MIR421, MIR3115, MIR23C, RRS1, TCP11L2, PNO1, C10orf62, PNRC1, MRPL15, POLR1F, HAVCR1, HSPA1B, SAA1, NIP7, GAS6, STAMBPL1, HSPA1A,
HABP2, ULBP1, LOC441204, PCSK5, ACTR3C, ANXA4, ZNF878, PPIF, THBS1, MIR1305, MTMR11, MAP2K6, BCL2L11, CCNG2, MIR4309, LUM, VASN, RRP1B, YRDC, CENPV, RPS26, OLFML2B, MCM10, IFIT1, RUFY3,
HNRNPA1L2, PSAT1, IRS1, CD274, HSD17B7P2, COMMD8, MIR3671, IFITM1, BTBD19, RIGI, ACSM3, PELI1, MIR181A2, LOC440895, GPR3, RRP15, DBP, PAK1IP1, DDX21, RNF144B, HOXA2, NOP2, GXYLT2, CNTN6, METTL1,
MAP7, VTRNA1-1, PDGFB, MTSS1, SOX4, IGFBP3, FHDC1, INPP1, GPC6, TRIM16, DNAAF11, SNRPD1, CYTIP, MYC, MAOB, DDAH1, LDHC, TRIM22, LPXN, RASSF4, PLXND1, MIR604, LTV1, BDNF, CD44,
NRP2, BCL2, PARD6B, NPY1R, RPL22L1, PRMT5, SCARNA9L, BYSL, SDAD1, LOC441666, RAE1, PRRG4, UQCRHL, COTL1, TMEM140, GEMIN5, RASSF9, CHD3, NID2, MIR1252, UFM1, PCDHB14, TRIM9, EXOSC2, GAS5,
FBN1, WSB1, NEGR1, ARHGEF6, DGCR5, HAS2, NOP58, SHCBP1, CALCOCO1, POGLUT1, CDC42EP3, SCFD2, ZNF699, PER3, GRWD1, SYCP2, NOLC1, WDR43, HMGA2, MBD5, PYROXD2, SNHG8, SVIL, MIR3936, CCNE2,
TCOF1, TIMM8A, GTPBP4, CDC25A, KIF26B, MAD2L1, MAMDC4, UBA7, BMP1, RASA3, IFIH1, ASTN2, UBE2T, EIF1AD, NEXN, MIR196B, CAMK2N1, FBXL13, FANK1, KRT18, LIAS, LOC440300, MIR2355, RAD51, CHUK,
SEC11C, FGFR4, EPB41L4A, FOXRED2, SPRY2, GINS2, CFAP68, ZNF117, NOC3L, HTRA1, DIS3, TIMM10, RPF2, CDCA7, RTKN2, GLCCI1, FJX1, MIR1322, ETV5, KRTAP9-3, EGR1, WDR74, PBXIP1, IRF9, SRP19,
FAABTP, MIR3682, E2F1, LONRF3, JMJD6, SNX29, MAP2, ZNRD2, RSL1D1, POLR3G, MT1E, SNHG5, RSL24D1, PDCD11, FILIP1L, MRTO4, DSCC1, IFI44, KLHL15, LINC02693, MIR548I3, BAG3, CASZ1, CSAD, DNMT3B,
GLIPR1, MIR1253, MSC, RRP12, MRPL2, S1PR1, CDCP1, UCK2, MIR181B2, CPA6, AIMP2, AICDA, BCL3, C19orf48P, NRCAM, HMGCS1, CCDC80, HMGB2, ODC1, NEK2, JUNB, MMP1, ANXA3, CTHRC1, TRIM55,
WDR4, PDE12, METTL2A, WSCD1, DSCAML1, SLAMF8, MAMLD1, RHOBTB1, MIR612, SMAGP, DNM1, NIPSNAP3B, DCLK1, GTF2IRD2, BMAL1, TIMM44, MAF, MAP3K9, FRMD4B, ANAPC10, CDCA5, KBTBD8, RINT1, SCML2, PLXNB1,
PDRG1, TMEM38B, ADK, NUFIP1, DPYSL2, ZNF223, GNL2, DOLPP1, PER1, INSIG1, EXO1, NOPCHAP1, MRPL4, MIR519A1, CMKLR2, LOC728613, CPE, OGFOD1, HBP1, IGFBP7, AREG, RFWD3, CCDC146, FMNL1, RNGTT,
TIPIN, RANGAP1, SPRY4, DHDDS, AARS1, RAD18, EGR2, G0S2, ARHGAP6, NOL6, EAF2, ORAI3, TMEM91, SNRNP40, LXN, NOP14, TCN2, GPT2, GSN, ARSL, IDH3A, SHROOM4, BOP1, MTRNR2L4, HSPH1,
DNMBP, ARSA, TRIP13, GPATCH4, WDR36, KLHDC2, ZNF121, IGFL2, EXOSC4, ZNF367, SCARNA23, EFEMP2, EDN1, F2RL2, PRRT2, TMEM33, DHX33, F2RL1, GRB14, HMGN3, PARP1, FBL, DPY19L1P1, ARHGAP22, KCTD5,
RRM2, LIN52, NUDCD1, RIOK1, GK3, ZNF714, UHRF1, NAT10, EPHA2, FCF1, MACROD2, CFL2, TOMM5, MTX3, DDX60L, GEM, FMO4, HOXA4, ARSD, RRM1, UBIAD1, TNS1, TMEM201, RACGAP1P1, SAMD9,
ZNF610, RBBP8, MYBBP1A, DTL, SPATA2, LFNG, PLSCR1, PUS7L, CTU2, H6PD, LRP1, RAET1K, ZNF83, INTS5, MRRF, LOC727896, APCDD1L, URB1, REC8, FAH, LGR4, OAT, MIR516B2, ARMC6, IFI35,
MED27, SBDS, COMMD2, CPT1A, DCDC2, UAP1, LPCAT1, GRK7, MVP, PHF5A, MFNG, LTBP3, MT1X, CDC6, ALOX5AP, CENPW, RPP30, MCM3, FEM1A, SHISA2, DLEU2L, CDCA8, USP16
